# cefuroxime-6088

Organism: Homo sapiens
Source: Harmonizome dataset CMAP Signatures of Differentially Expressed Genes for Small Molecules
Set type: small molecule perturbation
Association: gene-small molecule associations by differential expression of gene following small molecule perturbation
Measurement: gene expression by microarray

Increased expression (100):
- GRIA3 (glutamate ionotropic receptor AMPA type subunit 3)
- HBB (hemoglobin subunit beta)
- DSCC1 (DNA replication and sister chromatid cohesion 1)
- RGS12 (regulator of G protein signaling 12)
- INPP5D (inositol polyphosphate-5-phosphatase D)
- EGR4 (early growth response 4)
- SLC17A4 (solute carrier family 17 member 4)
- LILRB3 (leukocyte immunoglobulin like receptor B3)
- PLD1 (phospholipase D1)
- GDPD2 (glycerophosphodiester phosphodiesterase domain containing 2)
- NAA80 (N-alpha-acetyltransferase 80, NatH catalytic subunit)
- TM4SF5 (transmembrane 4 L six family member 5)
- RUNDC3A (RUN domain containing 3A)
- CA10 (carbonic anhydrase 10 (inactive))
- POU6F1 (POU class 6 homeobox 1)
- SLC26A3 (solute carrier family 26 member 3)
- COL13A1 (collagen type XIII alpha 1 chain)
- CCN3 (cellular communication network factor 3)
- RALGAPA1 (Ral GTPase activating protein catalytic subunit alpha 1)
- GM2A (ganglioside GM2 activator)
- SPINK5 (serine peptidase inhibitor Kazal type 5)
- FFAR2 (free fatty acid receptor 2)
- ATF7IP (activating transcription factor 7 interacting protein)
- NTRK3 (neurotrophic receptor tyrosine kinase 3)
- IGHM (immunoglobulin heavy constant mu)
- SIPA1 (signal-induced proliferation-associated 1)
- SULT4A1 (sulfotransferase family 4A member 1)
- ACSL5 (acyl-CoA synthetase long chain family member 5)
- SMPD1 (sphingomyelin phosphodiesterase 1)
- CLEC1A (C-type lectin domain family 1 member A)
- DLK1 (delta like non-canonical Notch ligand 1)
- SERHL2 (serine hydrolase like 2)
- CAV2 (caveolin 2)
- GPM6A (glycoprotein M6A)
- RNF17 (ring finger protein 17)
- CCL22 (C-C motif chemokine ligand 22)
- DST (dystonin)
- CNTN5 (contactin 5)
- CHST3 (carbohydrate sulfotransferase 3)
- ARHGEF10 (Rho guanine nucleotide exchange factor 10)
- ADAMTS13 (ADAM metallopeptidase with thrombospondin type 1 motif 13)
- SNTA1 (syntrophin alpha 1)
- C3 (complement C3)
- LAMB4 (laminin subunit beta 4)
- FYN (FYN proto-oncogene, Src family tyrosine kinase)
- PRUNE2 (prune homolog 2 with BCH domain)
- MUC4 (mucin 4, cell surface associated)
- CFAP70 (cilia and flagella associated protein 70)
- HCN4 (hyperpolarization activated cyclic nucleotide gated potassium channel 4)
- GBP2 (guanylate binding protein 2)
- N4BP2L2-IT2 (N4BPL2 intronic transcript 2)
- SLC10A1 (solute carrier family 10 member 1)
- SOCS3 (suppressor of cytokine signaling 3)
- GNG7 (G protein subunit gamma 7)
- CPED1 (cadherin like and PC-esterase domain containing 1)
- MAGEA6 (MAGE family member A6)
- LRRC32 (leucine rich repeat containing 32)
- ATP2B4 (ATPase plasma membrane Ca2+ transporting 4)
- THBS3 (thrombospondin 3)
- ZFP64 (ZFP64 zinc finger protein)
- TAS2R1 (taste 2 receptor member 1)
- HOXC4 (homeobox C4)
- PCDHGA11 (protocadherin gamma subfamily A, 11)
- GRIN2B (glutamate ionotropic receptor NMDA type subunit 2B)
- SP100 (SP100 nuclear body protein)
- CRYBG2 (crystallin beta-gamma domain containing 2)
- LTBP4 (latent transforming growth factor beta binding protein 4)
- GSTT4 (glutathione S-transferase theta 4)
- KCNJ8 (potassium inwardly rectifying channel subfamily J member 8)
- TNFRSF25 (TNF receptor superfamily member 25)
- EYA3 (EYA transcriptional coactivator and phosphatase 3)
- TBC1D2 (TBC1 domain family member 2)
- SLC5A1 (solute carrier family 5 member 1)
- KCNS1 (potassium voltage-gated channel modifier subfamily S member 1)
- IGLJ3 (immunoglobulin lambda joining 3)
- AHSP (alpha hemoglobin stabilizing protein)
- H2BC17 (H2B clustered histone 17)
- PLA2G6 (phospholipase A2 group VI)
- SERPINF1 (serpin family F member 1)
- TMPRSS5 (transmembrane serine protease 5)
- CTNNA2 (catenin alpha 2)
- SRCAP (Snf2 related CREBBP activator protein)
- SERGEF (secretion regulating guanine nucleotide exchange factor)
- TP63 (tumor protein p63)
- OR3A3 (olfactory receptor family 3 subfamily A member 3)
- ITGB3 (integrin subunit beta 3)
- BRS3 (bombesin receptor subtype 3)
- SAYSD1 (SAYSVFN motif domain containing 1)
- LOC157562
- DUSP1 (dual specificity phosphatase 1)
- LEFTY2 (left-right determination factor 2)
- N4BP2L1 (NEDD4 binding protein 2 like 1)
- KHK (ketohexokinase)
- KCND3 (potassium voltage-gated channel subfamily D member 3)
- SYNDIG1 (synapse differentiation inducing 1)
- GPR176 (G protein-coupled receptor 176)
- CTSS (cathepsin S)
- TRBC1 (T cell receptor beta constant 1)
- CKMT2 (creatine kinase, mitochondrial 2)
- EXOSC2 (exosome component 2)

Decreased expression (98):
ABHD18 AGMAT ANKZF1 ASPHD1 B3GALT4 BBOF1 BMP4 C14orf93 CAPRIN2 CCZ1B CD82 CD83 CEP97 CHKB CLCF1 CRABP1 CRYBB2P1 CSF1R DGAT1 DUSP9 DYSF EAF2 EDAR EFNA4 EHMT1
F2R FOXN2 GADD45G GALT GMPR GRAMD4 GTPBP2 GUSBP3 H2BC4 HOXA4 HS3ST3A1 IFT70A IQSEC2 IRF6 KAT2A KREMEN2 KRT13 KYAT1 LIN7A LINS1 LRRC37A3 LRRC61 MAP3K8 MAST3 MSI1
MUM1 MVP N4BP3 NECTIN3 NPIPB15 ODAD2 OR1D2 PADI2 PLD2 PLEKHB1 PPP1R14D PRELID3A PRRG4 PTK6 PTPN9 PTPRCAP PTPRE RASSF8 RNF2 RPAP1 RPGR RTL10 S100A2 SCAI SCN1B
SERPINA5 SLC12A8 SLC38A10 SLC46A3 SMARCD3 TESC TGFB1I1 TGFBR1 TMEM209 TRAF2 TRAPPC14 TRPM4 USB1 WLS YEATS2 YIF1B ZNF10 ZNF428 ZNF492 ZNF516 ZNF551 ZNF768 ZNF770
